Gene list: Osimertinib (mesylate)_SW 1088
Species: Homo sapiens
Database: Harmonizome dataset Tahoe Therapeutics Tahoe 100M Perturbation Atlas
Description: Osimertinib (mesylate) perturbation in SW 1088 cell line (Tahoe Therapeutics)
Set type: drug perturbation
Association: gene-drug perturbation associations by differential expression of gene following drug perturbation
Measurement: gene expression by RNA-seq

Increased expression (100):
FTH1, B2M, MT2A, MYH9, FTL, NAMPT, ADM, HSP90B1, GOLGA4, GBE1, ARRDC3, FAM13A, VEGFA, FNDC3B, PTMA, CALR, CANX, HSP90AA1, TNIP1, PLOD2, RNF145, HSPA9, HILPDA, SPARC, TOP2A,
NEDD4L, PPP1R15A, KMT2E, PABPC1, LGALS1, DDIT4, FXR1, WSB1, TRA2A, SKIC3, BASP1, PDIA6, XPO1, PDPK1, NFAT5, RPL12, HIVEP2, RYBP, UBA6, YBX1, ARHGAP35, UBE2D3, INSIG2, BNIP3, RPL11,
HSP90AB1, BNIP3L, FAM13B, MIER1, POLR2B, EIF1, PHF21A, TMEM167A, SSBP2, BHLHE40, HSPA5, CTSB, RHEB, ATP13A3, RPS12, RSAD2, CALM2, RPL37A, HMGB2, HNRNPC, ARID4B, CDC27, DPM1, IL6, SEM1,
PPP2R2A, DPYSL2, PTN, ELP2, BRD2, RACK1, CAMTA1, RELCH, DSTN, MAGT1, CXXC5, TNKS2, SUPT5H, FAM162A, HOOK2, ITGA5, AHDC1, TNKS, EEF1A1, LGALS3, RAB8B, MSN, PPME1, QKI, NFE2L1

Decreased expression (100):
- GAPDH (glyceraldehyde-3-phosphate dehydrogenase)
- TGFBI (transforming growth factor beta induced)
- FN1 (fibronectin 1)
- HLA-B (major histocompatibility complex, class I, B)
- HMGA2 (high mobility group AT-hook 2)
- GLIS3 (GLIS family zinc finger 3)
- COL6A3 (collagen type VI alpha 3 chain)
- LOX (lysyl oxidase)
- SEMA5A (semaphorin 5A)
- LOXL2 (lysyl oxidase like 2)
- COL6A2 (collagen type VI alpha 2 chain)
- CDK6 (cyclin dependent kinase 6)
- ANKIB1 (ankyrin repeat and IBR domain containing 1)
- TMSB10 (thymosin beta 10)
- SEC31A (SEC31 homolog A, COPII component)
- DCBLD2 (discoidin, CUB and LCCL domain containing 2)
- AGAP1 (ArfGAP with GTPase domain, ankyrin repeat and PH domain 1)
- VCL (vinculin)
- CALD1 (caldesmon 1)
- TIMP3 (TIMP metallopeptidase inhibitor 3)
- CLTC (clathrin heavy chain)
- SMAD3 (SMAD family member 3)
- NRP1 (neuropilin 1)
- ZEB2 (zinc finger E-box binding homeobox 2)
- MAP1B (microtubule associated protein 1B)
- F3 (coagulation factor III, tissue factor)
- EFNA5 (ephrin A5)
- KMT2C (lysine methyltransferase 2C)
- SLC4A7 (solute carrier family 4 member 7)
- ITGA2 (integrin subunit alpha 2)
- ERRFI1 (ERBB receptor feedback inhibitor 1)
- AOPEP (aminopeptidase O (putative))
- PHLDA1 (pleckstrin homology like domain family A member 1)
- FAF1 (Fas associated factor 1)
- SRPK2 (SRSF protein kinase 2)
- IQGAP1 (IQ motif containing GTPase activating protein 1)
- SEMA3A (semaphorin 3A)
- IMMP2L (inner mitochondrial membrane peptidase subunit 2)
- USP34 (ubiquitin specific peptidase 34)
- EXOC4 (exocyst complex component 4)
- PXMP2 (peroxisomal membrane protein 2)
- DHRSX (dehydrogenase/reductase X-linked)
- TANC2 (tetratricopeptide repeat, ankyrin repeat and coiled-coil containing 2)
- RABGEF1 (RAB guanine nucleotide exchange factor 1)
- FKBP10 (FKBP prolyl isomerase 10)
- PSD3 (pleckstrin and Sec7 domain containing 3)
- OSMR (oncostatin M receptor)
- BRAF (B-Raf proto-oncogene, serine/threonine kinase)
- MAP4 (microtubule associated protein 4)
- PPP6R3 (protein phosphatase 6 regulatory subunit 3)
- RPS6KC1 (ribosomal protein S6 kinase C1)
- COL7A1 (collagen type VII alpha 1 chain)
- FUS (FUS DNA/RNA binding protein)
- ANXA2 (annexin A2)
- MAPK8 (mitogen-activated protein kinase 8)
- RAB7A (RAB7A, member RAS oncogene family)
- TAGLN2 (transgelin 2)
- HIP1 (huntingtin interacting protein 1)
- WWTR1 (WW domain containing transcription regulator 1)
- HIVEP3 (HIVEP zinc finger 3)
- MBD5 (methyl-CpG binding domain protein 5)
- CAPZA1 (capping actin protein of muscle Z-line subunit alpha 1)
- IGF2BP3 (insulin like growth factor 2 mRNA binding protein 3)
- PTK2 (protein tyrosine kinase 2)
- COL5A1 (collagen type V alpha 1 chain)
- ASPH (aspartate beta-hydroxylase)
- ALK (ALK receptor tyrosine kinase)
- RASAL2 (RAS protein activator like 2)
- MMP14 (matrix metallopeptidase 14)
- CAV1 (caveolin 1)
- LOC112694756 (uncharaterized LOC112694756)
- STK17A (serine/threonine kinase 17a)
- HP1BP3 (heterochromatin protein 1 binding protein 3)
- ANKRD12 (ankyrin repeat domain 12)
- CUL3 (cullin 3)
- PCM1 (pericentriolar material 1)
- AK1 (adenylate kinase 1)
- TNNC1 (troponin C1, slow skeletal and cardiac type)
- GNB1 (G protein subunit beta 1)
- LRBA (LPS responsive beige-like anchor protein)
- SCAF11 (SR-related CTD associated factor 11)
- UBE2H (ubiquitin conjugating enzyme E2 H)
- AKAP9 (A-kinase anchoring protein 9)
- UBE2V1 (ubiquitin conjugating enzyme E2 V1)
- ZNF644 (zinc finger protein 644)
- SETBP1 (SET binding protein 1)
- NKTR (natural killer cell triggering receptor)
- CFDP1 (chromatin remodeling protein CFDP1)
- HOOK3 (hook microtubule tethering protein 3)
- AHNAK (AHNAK nucleoprotein)
- FAM20C (FAM20C golgi associated secretory pathway kinase)
- SYNPO (synaptopodin)
- MARCKS (myristoylated alanine rich protein kinase C substrate)
- FNDC3A (fibronectin type III domain containing 3A)
- EHBP1 (EH domain binding protein 1)
- ITPR2 (inositol 1,4,5-trisphosphate receptor type 2)
- PMM2 (phosphomannomutase 2)
- PDLIM5 (PDZ and LIM domain 5)
- EIF2AK1 (eukaryotic translation initiation factor 2 alpha kinase 1)
- APLP2 (amyloid beta precursor like protein 2)
